Organism: Homo sapiens
Source: Harmonizome dataset Tahoe Therapeutics Tahoe 100M Perturbation Atlas
Set type: drug perturbation
Association: gene-drug perturbation associations by differential expression of gene following drug perturbation
Measurement: gene expression by RNA-seq

Increased expression (100):
HSP90AA1, SLC12A2, FAT1, HSPA8, HNRNPA2B1, LMO7, ONECUT3, SOX9, CEMIP, ASPH, AHNAK, SPTBN1, HIVEP2, FHIT, LOC102724023, PPP3CA, EIF4G2, TGFBR3, H1-0, GMDS, ERRFI1, NPM1, NEBL, PDE10A, MYO1E,
CD55, CRIM1, ATP2B1, TBC1D8, RPS3, RPL14, H1-4, DUSP4, TRIM2, EGFR, ECT2, AFF1, MYH9, EEF1A1, ITGA2, SMAD2, MT2A, DYNC1H1, SIK3, CENPF, DDX5, RPL18, PRKDC, RPS2, IMMP2L,
CEMIP2, SLCO1B3-SLCO1B7, SEPTIN9, NCEH1, PITPNC1, SLC38A2, EIF4A2, SMYD3, PARD3B, ZSWIM6, SPTAN1, PTPRB, PTGES3, RPL4, NR4A2, PTPN11, HMGB2, LDHA, NFE2L2, EPB41L2, KLF5, INTS6, BICD1, RAD51B, FBXL17,
EIF3A, MACROD2, H1-2, PRG2, ADGRV1, BRD2, ATP1B1, PPP3R1, DNAJC5, CCND1, EXPH5, ITPR2, NKD1, RUNX1, FAM107B, NARS1, MBNL1, LRP8, SHB, CYP3A5, BZW1, RPS8, CCSER1, CEP128, HSPH1

Decreased expression (100):
- MUC6 (mucin 6, oligomeric mucus/gel-forming (gene/pseudogene))
- FTH1 (ferritin heavy chain 1)
- NPSR1 (neuropeptide S receptor 1)
- MUC5AC (mucin 5AC, oligomeric mucus/gel-forming)
- NALF1 (NALCN channel auxiliary factor 1)
- ESYT2 (extended synaptotagmin 2)
- GCC2 (GRIP and coiled-coil domain containing 2)
- P4HA1 (prolyl 4-hydroxylase subunit alpha 1)
- ITGA6 (integrin subunit alpha 6)
- PABPC1 (poly(A) binding protein cytoplasmic 1)
- RBPJ (recombination signal binding protein for immunoglobulin kappa J region)
- PPARG (peroxisome proliferator activated receptor gamma)
- NDRG1 (N-myc downstream regulated 1)
- GOLGA4 (golgin A4)
- FAM13A (family with sequence similarity 13 member A)
- CALB1 (calbindin 1)
- MUC17 (mucin 17, cell surface associated)
- PTEN (phosphatase and tensin homolog)
- BIRC6 (baculoviral IAP repeat containing 6)
- HSPA5 (heat shock protein family A (Hsp70) member 5)
- ZFAND3 (zinc finger AN1-type containing 3)
- PHLDA1 (pleckstrin homology like domain family A member 1)
- CYP1A1 (cytochrome P450 family 1 subfamily A member 1)
- BCAT1 (branched chain amino acid transaminase 1)
- ANXA2 (annexin A2)
- NCOR1 (nuclear receptor corepressor 1)
- S100A6 (S100 calcium binding protein A6)
- GSTP1 (glutathione S-transferase pi 1)
- GFPT1 (glutamine--fructose-6-phosphate transaminase 1)
- MON2 (MON2 regulator of endosome-to-Golgi trafficking)
- ACTN4 (actinin alpha 4)
- MDM2 (MDM2 proto-oncogene)
- GAPDH (glyceraldehyde-3-phosphate dehydrogenase)
- SEC31A (SEC31 homolog A, COPII component)
- TPT1 (tumor protein, translationally-controlled 1)
- TXNIP (thioredoxin interacting protein)
- EEF2 (eukaryotic translation elongation factor 2)
- HMGA1 (high mobility group AT-hook 1)
- WDR45B (WD repeat domain 45B)
- FNBP1L (formin binding protein 1 like)
- SBF2 (SET binding factor 2)
- RNF145 (ring finger protein 145)
- FLNB (filamin B)
- GDF15 (growth differentiation factor 15)
- DLG1 (discs large MAGUK scaffold protein 1)
- EZR (ezrin)
- P4HB (prolyl 4-hydroxylase subunit beta)
- CD2AP (CD2 associated protein)
- RAP1B (RAP1B, member of RAS oncogene family)
- MED13L (mediator complex subunit 13L)
- CCNY (cyclin Y)
- KRT19 (keratin 19)
- EMP1 (epithelial membrane protein 1)
- MMAB (metabolism of cobalamin associated B)
- ITGB4 (integrin subunit beta 4)
- KMT2E (lysine methyltransferase 2E (inactive))
- UBA6 (ubiquitin like modifier activating enzyme 6)
- PPP2R2A (protein phosphatase 2 regulatory subunit Balpha)
- SETD5 (SET domain containing 5)
- FBXW7 (F-box and WD repeat domain containing 7)
- APBB2 (amyloid beta precursor protein binding family B member 2)
- SHROOM3 (shroom family member 3)
- EXOC1 (exocyst complex component 1)
- ZNF292 (zinc finger protein 292)
- RALGPS2 (Ral GEF with PH domain and SH3 binding motif 2)
- MYH14 (myosin heavy chain 14)
- ELF3 (E74 like ETS transcription factor 3)
- SREBF2 (sterol regulatory element binding transcription factor 2)
- RAB6A (RAB6A, member RAS oncogene family)
- RREB1 (ras responsive element binding protein 1)
- FHL2 (four and a half LIM domains 2)
- GLG1 (golgi glycoprotein 1)
- FTL (ferritin light chain)
- PERP (p53 apoptosis effector related to PMP22)
- SPAG9 (sperm associated antigen 9)
- TNFRSF10B (TNF receptor superfamily member 10b)
- MBNL2 (muscleblind like splicing regulator 2)
- VDAC1 (voltage dependent anion channel 1)
- BAIAP2L1 (BAR/IMD domain containing adaptor protein 2 like 1)
- USP34 (ubiquitin specific peptidase 34)
- IBTK (inhibitor of Bruton tyrosine kinase)
- EPCAM (epithelial cell adhesion molecule)
- TBL1XR1 (TBL1X/Y related 1)
- CACNB2 (calcium voltage-gated channel auxiliary subunit beta 2)
- RAB1A (RAB1A, member RAS oncogene family)
- GREB1L (GREB1 like retinoic acid receptor coactivator)
- DNM2 (dynamin 2)
- STRN3 (striatin 3)
- EREG (epiregulin)
- PIP5K1B (phosphatidylinositol-4-phosphate 5-kinase type 1 beta)
- NFIA (nuclear factor I A)
- PICALM (phosphatidylinositol binding clathrin assembly protein)
- FOS (Fos proto-oncogene, AP-1 transcription factor subunit)
- LGALS4 (galectin 4)
- DERA (deoxyribose-phosphate aldolase)
- BCKDHB (branched chain keto acid dehydrogenase E1 subunit beta)
- VCL (vinculin)
- CD46 (CD46 molecule)
- TMSB10 (thymosin beta 10)
- YWHAZ (tyrosine 3-monooxygenase/tryptophan 5-monooxygenase activation protein zeta)

Gene set: AZD-7648_LS 180
AZD-7648 perturbation in LS 180 cell line (Tahoe Therapeutics)
